Event Amplifies Evolutionary Vertebrates GSE69656 2
Homo sapiens, Enrichr library RNAseq Automatic GEO Signatures Human

Study: GSE69656
Set type: genes differentially expressed between conditions of a GEO RNA-seq study

Up-regulated or higher (250):
SMG1P7, DACT3, CRIP2, AL135791.1, TPPP3, OLFM1, OPRD1, COL13A1, TMEM130, LRRFIP2, RP11-302B13.5, KRT17, SCN4B, FADS1, NTRK1, KISS1R, CACNB1, RINL, PPL, CAMKV, FLNC, PSTPIP1, AFAP1L2, LIMD2, TUBA4A,
STMN4, HR, CUX2, STUM, CRABP2, TNNT3, SFRP5, NOTCH3, CTC-459F4.6, RUBCNL, UNC5A, SP6, CCN3, FAM131B, LDB3, CELF3, RAB26, AHNAK2, REXO1L6P, FBXO2, UBE2L6, SAMD14, NPHP3-ACAD11, SLC24A4, NOVA2,
AGAP2, CAMKK1, RET, GLS2, FRMPD2, NPAS1, NES, MAP1A, BEX1, SEC61A2, CD99P1, PLXNC1, CASTOR1, RPL23AP45, TMEM59L, PRR35, CABP1, ODAD3, BMERB1, LMTK3, SYT11, NMRK2, VSTM2B, DUSP26, PDE1B,
H2AC6, SPARC, CSDC2, FAM197Y9, CKMT1A, CARMIL2, FAT4, ZNF286B, HBA2, KIF5A, EXOC3L1, CCNA1, UNC13A, SLC44A4, MMP2, SECTM1, NMNAT2, NKX1-2, CARMIL3, ARL2-SNX15, H3C15, SCAMP5, CRMP1, C1QL1, CABP7,
SFN, PALM3, SYT2, JMJD6, UTF1, KCNN1, PPP1R3F, H3C14, EEF1A2, SLC38A3, APOE, RTN1, TMEM265, APLP1, FSCN1, RAB39B, H1-2, CPLX2, CHGA, CKMT1B, OR7E38P, FGD5, CCDC184, UPP1, IQSEC2,
COXFA4L3, ALPL, NTNG2, ENHO, SYT6, CHRNA4, CD34, SCG5, PSMB9, CGA, OAS3, RP11-327P2.7, SYP, PAK6, TNNC1, SULT2A1, DDIT3, KCNH3, ZDHHC22, CDKN1A, TRIM67, TMEFF2, SH2D3C, KCNQ2, DGKI,
LY6G6D, LGI3, NEURL1B, PAX5, ALDOC, NOS1AP, GSTT2B, HBA1, SLC4A8, L1CAM, GPC2, RP3-403A15.5, GPSM3, DOK4, DKK3, ONECUT3, GLI1, H2BC12, SPCS2P4, AL365181.1, CEND1, SLC2A3, EFNA3, PIANP, SULT1A4,
SELENOM, H4C9, TUBB3, CACNA1G, TMEM183AP1, PLPPR3, MGARP, RCOR2, SNCG, NLRP1, PHF21B, DRAXIN, KCNJ14, NELL1, INPP5D, KCNA2, HHIP, CHD5, KCNA1, PGF, CNIH2, BAALC, DTX1, FDXR, NEURL1,
PLA2G3, STMN3, SYNGR3, FAIM2, MGAT3, FSD1L, SNCB, STX1B, H2AC19, ESRRB, ADCYAP1R1, FXYD6, AP3B2, FNDC5, CRABP1, GALNT8, BSN, SCUBE3, ATP6V1G2, MAP6, TFAP2E, OR2H2, AMHR2, H2BC11, KLHDC8A,
NECTIN4, COMP, GRIK3, DPYSL4, H2BC12L, KCNIP2, MCAM, COL16A1, VAT1L, RASGRP2, IGSF21, MPPED1, KCNJ4, C12orf57, CORO1A, H2BC21, ATOH8, HPCAL4, KCNMA1, NRXN2, PSD2, CILP, KIAA0408, KIF5C, ALDH2

Down-regulated or lower (250):
AARS1, ABHD14B, ABHD2, AC009133.22, AC090094.1, ACSS3, ADAM9, ADGRG6, ADPGK, AGA, ALG5, ALG6, ALX3, ANKHD1-EIF4EBP3, ANKS6, ANXA1, ANXA5, ARHGAP17, ARHGEF5, ARK2C, ARMCX4, ARPIN, ARRDC4, ATP11C, BACE2,
BCKDHB, BLOC1S6, BOLA3, BTBD7, BZW1P2, C11orf96, C14orf93, C1orf74, C1QTNF6, C5orf15, C6orf120, CALD1, CASP2, CCDC15, CCDC150, CCDC28A, CCDC92, CD109, CDIPT, CDNF, CDS2, CFAP20DC, CFAP263, CHD1L, CHUK,
COL14A1, COL4A3, COL4A4, COL4A5, COLGALT2, CPS1, CPT2, CR2, CREBZF, CTAGE4, CYB561A3, CYP1B1, CYP2J2, DENND4C, DNAJC1, DOCK1, DSC3, DSG2, DZIP1, EEF1AKMT3, EFL1, EFNB2, EGFR, EIF2D, ELOVL5,
ENTPD5, EPDR1, EPHX2, EPS15, ERBB4, ERLIN1, ERLIN2, ERO1A, EVC, EXTL3, FAM120A, FAM91A1, FBN1, FBN2, FHL2, FIRRM, FKBP14, FLG, FLNB, FRMPD4, GALNT12, GGACT, GGCX, GK, GLA,
GNAI3, GOLGA2P5, GP1BA, GPX8, GTF2E2, H6PD, HAL, HGSNAT, HMGCL, HSF2BP, HTRA1, ICE2, ICMT, IGFBP5, IGFBP7, IMMP2L, INVS, IQGAP1, KCTD13, KCTD5, KIF13B, KYAT3, L3HYPDH, LAMA3, LAMA4,
LAMC1, LGR5, LMBRD1, LMLN, LRIG3, LRRC8D, LSM12P1, M6PR, MAPK13, MAPKAP1, MESD, MFN1, MID1, MINPP1, MOXD1, MPZL3, MR1, MRPL36, MT-CO3, MTARC2, MTMR2, MYO19, MYO1D, MYO5C, NCAM1,
NDRG1, NIPSNAP3A, NKAIN2, NPHP3, OR4F3, OSMR, OTUB2, PCSK6, PLA2G4A, PLEKHH1, POU4F1, PRSS16, PSKH1, PTBP1, PTPN18, PTPRB, PTX3, R3HDM2, RAB23, RAB32, RBFA, RBL1, RCC2, RECK, RELB,
RNASET2, RNF122, RNF128, RP11-449H3.3, RP11-488L18.4, RP11-697E2.7, RP5-1022E24.6, SEL1L3, SEMA3C, SEMA3E, SERINC2, SHPK, SKP2, SLC16A9, SLC24A1, SLC2A3P1, SLC39A11, SLIT2, SMARCAL1, SNAP23, SPAG1, STARD3NL, STIMATE-MUSTN1, STK10, STX2,
SULT1C2, SUPT3H, SYNRG, TANC1, TARBP1, TCTN1, TGFBR3, THNSL2, THSD4, TIAM1, TMC5, TMEM164, TMEM218, TMEM245, TMEM254, TMEM50A, TMEM9B, TMTC2, TNC, TRIB1, TRIB2, TRIM4, TRIM66, TSPAN12, TTN,
UMPS, UNC13B, UNC45A, UNC5C, USP44, VAMP3, VANGL1, YY2, ZBED10P, ZBED3, ZBED6, ZCCHC9, ZFP90, ZKSCAN1, ZNF117, ZNF215, ZNF391, ZNF558, ZNF587B, ZNF618, ZNF621, ZNF664, ZNF852, ZP3, ZSWIM5
